Gene set: MGS203 Human prim myotube FHL1 v normal GSE44874
Species: Homo sapiens
Database: Enrichr library SysMyo Muscle Gene Sets
Study: GSE44874
Set type: genes differentially expressed in disease samples or models against controls
Resource: http://sys-myo.rhcloud.com/

Up-regulated or higher (7):
KDM5D, UTY, RPS4Y1, TTTY16, EIF1AY, DDX3Y, TTTY15
